Organism: Homo sapiens
Source: Harmonizome dataset LINCS L1000 CMAP CRISPR Knockout Consensus Signatures
Set type: gene perturbation
Association: gene-gene associations by differential expression of gene A following perturbation of gene B
Measurement: gene expression by L1000 assay

Increased expression (250):
COG7, CSTA, NPIPB3, MAP7, LTF, LCN2, NFATC3, TACSTD2, IKBKE, AMIGO2, HOPX, CST7, EIF5A, KRT7, S100A8, S100P, FIS1, CYP1B1, TARP, AK1, SCGB2A2, JAG1, HTRA1, CTSD, MBL2,
AKAP9, SIK1, MMP9, COL11A1, AQP3, TUFT1, PTK2B, BLNK, BPIFA1, TGFBI, SLPI, CYP4B1, BHLHE41, ATP11B, CHI3L1, LBH, NUAK1, PTPN13, ZNF91, SERPINB3, VAMP1, METRN, BASP1, LDOC1, KRT6A,
CALML5, SMURF1, MUC5B, CX3CR1, SLC34A2, SDC1, SEMA3C, IRS2, PAPSS2, IL32, THBS1, AKR1C2, PDZK1IP1, MSMB, CRISP3, HMGCS1, TRIM29, KRT13, IKZF1, CST6, CRIP1, MLPH, FN1, IPO13, CDH11,
LITAF, SQSTM1, CLCA2, CDK14, TCN1, BBOX1, ZNF264, GLS, SPINK2, WASL, ARHGAP22, ATP8B1, GUSBP3, IL18, PXDN, KRT81, COL4A5, TFPI2, TRIM16, ARG1, PLEKHM1, RAB5B, UPK1B, PYCARD, S100A9,
ZNF394, EZR, THBS2, SHB, LYPD3, CLIC3, PON3, KCNS3, CTNND1, HLA-DQA1, MB, COL9A2, TUBA4A, SPAG1, GJA1, POU2AF1, GALNT7, ZC3H12A, MMP13, IFRD1, AUTS2, COL16A1, COXFA4L2, TCTA, PALLD,
FBXO11, TTN, PXN, SCGB1D2, SRD5A1, FGFBP1, EXT1, SFRP4, ELN, CEACAM6, DGKA, CLEC7A, KYNU, PERP, ACTN1, SKIC3, SRC, PAX5, FGFR1, HLA-DQB2, TNFAIP2, SORL1, LGR4, TSPO, ABHD11,
PPP1R3C, CASP2, ABCA5, TSPOAP1, SCGB1A1, ZNHIT1, CCN5, CTBP2, LTBP2, ABCA2, ZNF274, ZNF83, SERPINB4, PLSCR3, MAP9, KRT5, PAN2, HPGD, CYP24A1, LRRC15, SOWAHC, SLC38A1, ACTA1, SLC7A5, SERPINB5,
PLXNA1, CKAP4, FBXW12, SCGB2A1, DIPK1A, NKX3-1, KLK11, HERPUD1, NXN, CCN2, NKG7, SIGLEC15, KDM5D, CREB3L2, AKR1C1, KRT16, ZNF160, NSUN5P1, COMP, CROT, GNLY, MINK1, IER5, TGFA, DNAJC2,
POLR2J, MBOAT2, LIMCH1, INHBB, SCAND1, IGLL1, CALR, ZNF224, KLF2, DMXL2, GPR87, SPRR1B, POLR2J2, GALNT3, MYL1, COL5A2, RABGAP1L, C1orf56, INAVA, CD19, DEFA4, ABCA12, CAPN3, SCEL, IFNAR1,
DOCK4, ARL4C, CYTH1, ENC1, MAP2K7, GPRC5A, COBL, MICAL2, PIN1, CAMP, COL4A3, KRT17, ATP10A, SIRPA, PHTF2, SCAF4, FGG, GALNT1, GADD45A, SERPINE2, CTSW, QPCT, AZGP1, CYB5R1, NPR3

Decreased expression (248):
CXCL14, FABP1, BMP4, MGP, LSM5, IGFBP5, CHN2, XPO7, PCK1, SORBS1, MAGEA3, SFRP1, CD93, LMO2, GSTM3, TSPAN8, ARG2, SNAP25, PXMP2, TSPAN7, MT1H, SPARCL1, KRT18, OLFM4, ERAP2,
LGALS4, PLAT, G0S2, IFIT1, ZDHHC6, MT1G, REG1A, MAB21L2, TSPAN4, COL15A1, HS2ST1, MMP1, ACSL5, MME, NHS, MS4A4A, PLIN2, MAGEA12, BAG2, MT1HL1, AOC1, IGF1, CTSZ, RGS5, RBM34,
A2M, ZBTB18, FOXF1, FSD1, DEFA5, TAC1, CFI, MPP1, ENPP2, PLA2G2A, HMGA1, TMEM176B, FGF9, SLC16A1, ALDH1A2, HSD11B1, COQ8A, KRT8, NRN1, PBLD, MT2A, ADH5, F13A1, REG3A, PLK1,
HOXB7, ANPEP, MT1F, CPVL, ECI2, MSX1, LGALS13, IL13RA2, CHEK2, HERC5, MAOB, PITPNC1, ID1, DMAC2L, MMD, SET, PCOLCE, TGIF1, SST, MMP3, RCHY1, ARID4A, NID1, CXCL10, MT1M,
DEFA6, NES, ATG5, CD163, GGH, NXT2, RBMX, IFIT3, PTGS2, CEACAM1, GGPS1, AGT, PRDX3, GNG11, PDE2A, ABCB1, EDN3, CDKN3, SEH1L, CXCL11, ITIH5, LCP1, ODAM, PCID2, ADAT1,
AKAP12, VSIG4, CCK, GIPC2, MT1E, CD200, ELF1, CCL8, SEPHS1, MAOA, PRKAR2B, ESD, AGPAT5, TMEM38B, LYVE1, CTSC, TM4SF1, SOX17, SELL, EPS8, ALG5, MDK, EXOC5, DACH1, MYH11,
AKAP7, PCP4, PSMA1, STMN2, MT1X, NUP37, GSTM2, BST2, FAR2, STOM, ANP32E, DLAT, PDHX, TBX3, PEX2, MMP12, IVNS1ABP, PSMA3, IL6ST, CNBP, CDC123, CAPRIN1, HILPDA, AP1S2, VWF,
PDE3B, VAPA, SIRT3, PSAT1, ADIRF, SAMSN1, LAGE3, PTPN2, MNAT1, MED28, DCXR, ADH1B, CDKN2C, PLP1, RARRES1, CDH5, CXADR, RALB, CKS1B, TOMM20, OGN, MRPL19, ID3, MAP2K6, CTNNA2,
SLC39A14, AKR7A2, RNASE6, IFI16, PDCD4, CNIH1, TFPI, PBK, RTRAF, CD36, YWHAZ, CAMK2N1, DES, MRPL39, METTL4, EPCAM, CCNI, DHTKD1, ALDOB, EIF3M, UBE2E3, NPTX1, TGFBR3, STEAP1, ZNF281,
NUDT21, SORD, NUDT9, APOB, DCTN4, PLN, PRKRA, RCAN1, YES1, TMEM126B, GRK5, SLC26A3, VIL1, MEN1, ADRA2A, WIF1, ASRGL1, GRB7, IMPA2, GBP2, P2RY14, SELENOW, UGT2B28

Gene list: HCLS1
hematopoietic cell-specific Lyn substrate 1.  (NCBI Entrez Gene Database, 3059)
Link: https://ncbi.nlm.nih.gov/gene/3059
